Organism: Homo sapiens
Source: Enrichr library LINCS L1000 Chem Pert
Set type: genes differentially expressed after treatment with a drug or compound
Resource: https://clue.io/

Up-regulated or higher (28):
ARL4C, TIPARP, NR4A2, ST6GALNAC2, GPX3, ASAP2, EPN2, TSC22D3, NFIL3, CLDN10, FXYD3, LPIN1, TBX2, FOXD1, CYP1B1, CADM1, ETS2, AGAP1, NIBAN1, KCNK1, ATF3, LYPD1, IL1R2, FAM107A, MCL1,
SORL1, IGFBP5, EPCAM

Down-regulated or lower (31):
- ASS1 (argininosuccinate synthase 1)
- CD44 (CD44 molecule (IN blood group))
- CLCA4 (chloride channel accessory 4)
- COL3A1 (collagen type III alpha 1 chain)
- CRNN (cornulin)
- CRYAB (crystallin alpha B)
- DUOX2 (dual oxidase 2)
- ENPP2 (ectonucleotide pyrophosphatase/phosphodiesterase 2)
- GASK1B (golgi associated kinase 1B)
- GJA1 (gap junction protein alpha 1)
- GOLGA8A (golgin A8 family member A)
- HOXA10 (homeobox A10)
- HPGD (15-hydroxyprostaglandin dehydrogenase)
- IGKC (immunoglobulin kappa constant)
- IGL (immunoglobulin lambda locus)
- IRF8 (interferon regulatory factor 8)
- JPT1 (Jupiter microtubule associated homolog 1)
- KRT13 (keratin 13)
- KRT4 (keratin 4)
- LSM5 (LSM5 homolog, U6 small nuclear RNA and mRNA degradation associated)
- MALL (mal, T cell differentiation protein like)
- MICAL2 (microtubule associated monooxygenase, calponin and LIM domain containing 2)
- MYBPC1 (myosin binding protein C1)
- NEAT1 (nuclear paraspeckle assembly transcript 1)
- NETO2 (neuropilin and tolloid like 2)
- NHERF1 (NHERF family PDZ scaffold protein 1)
- NUP85 (nucleoporin 85)
- PLS3 (plastin 3)
- SELENOP (selenoprotein P)
- SPARC (secreted protein acidic and cysteine rich)
- TAGLN (transgelin)

Set: LJP006 MDAMB231 3H-QL-XII-47-0.12
